Goserelin (acetate)_HS-578T
Homo sapiens, Harmonizome dataset Tahoe Therapeutics Tahoe 100M Perturbation Atlas

Goserelin (acetate) perturbation in HS-578T cell line (Tahoe Therapeutics)

Set type: drug perturbation
Association: gene-drug perturbation associations by differential expression of gene following drug perturbation
Measurement: gene expression by RNA-seq

Increased expression (100):
COL6A3, HSPA5, ITGA2, STC1, ERRFI1, MYH9, AHNAK, WWTR1, MAP4K4, RND3, DCBLD2, ASPH, PLOD2, APP, NPM1, CALR, HSPA8, STAT1, ZBTB38, CTSB, RPS3, INHBA, HNRNPA2B1, TMED9, IFI6,
LDHA, MT2A, ENO1, SERINC1, CANX, COL3A1, NAV2, RPS6, AKAP12, SEC61A1, EIF4A2, SP100, HSP90AB1, VMP1, NFE2L1, CAMTA1, TM4SF1, KLF6, PPFIBP1, CAVIN1, TMF1, MSN, KLF7, H1-4, ITGB5,
PARP14, PLEC, DUSP6, TMSB4X, MAP4, MACF1, MYL6, H1-0, ANKRD12, PDIA4, SPTBN1, SFTPA2, STK4, BACE2, OGA, RB1CC1, HIVEP2, EIF3A, SLC1A1, OS9, TPR, HAS2, ARRDC3, HIPK2, RPL26,
AGO2, TTC3, TMEM158, FBXL13, HLA-B, HMGA2, APLP2, BRD2, RRBP1, ST3GAL6, KPNB1, UACA, ZKSCAN1, TDRD7, NT5E, ELF2, DNAJC5, ANKRD36, RAB10, EEF1G, CD59, P4HA2, COL1A1, RFX8, NKTR

Decreased expression (100):
CADM1, NDRG1, IGFBP3, SPARC, FN1, CDH13, TRIO, NKAIN3, TIMP3, FNDC3B, RBMS3, PABPC1, PSD3, DPYD, GBE1, SPOCK1, CALD1, TSC22D2, EGFR, GAPDH, ATP13A3, TGFBI, SLC39A14, PDE4D, ADAMTS6,
VCAN, PDE10A, TRPS1, ABI3BP, ZFPM2, SEMA5A, RUNX1, FBN1, IER3, COL7A1, CD109, EEF2, COL1A2, LOX, QKI, PFKFB4, CD44, COL6A1, ZBTB20, AFF4, VEGFA, ROBO1, HSPG2, MRPS6, PRR16,
GOLGA4, UBR5, MAML2, ASAP1, COL5A1, KIF13A, IL6ST, NALF1, PKM, COL8A1, ERO1A, FGFR1, HMGA1, REV3L, EGR1, F3, TENM3, ITPR2, SLC24A3, TBC1D23, DPYSL3, TPM1, RBPJ, CNTN5, TFG,
FTL, MTDH, MATR3, TRAM1, P4HB, TMEM165, VIM, HILPDA, ICAM1, ARF4, NAMPT, FTH1, CYB5R3, KDM4C, UBA6, HSP90B1, COPA, SPAG9, CLINT1, SEC24A, KCNMA1, TAX1BP1, SLC8A1, RYBP, LTBP1
